# dactinomycin homo sapiens gpl7172 gse12459 chdir (part 2 of 2)

Organism: Homo sapiens
Source: Enrichr library Drug Perturbations from GEO 2014
Set type: genes differentially expressed after treatment with a drug or compound
Resource: http://www.ncbi.nlm.nih.gov/geo/

Up-regulated or higher, continued:
CALHM2, CRPPA, ARHGEF39, TMED7, FAM131A, FYRD1, LRRC51, FGD6, PPIP5K2, IL9R, FLJ44715, IFT43, PLAC1, OS05G0473500, MAGED2, CG4911, TGFBR2, MLANA, RHAG, LHX5, BMPR1A, RPS6KA2, SERPINB3A, HSPA4L, SELL,
MLC1, POLD4, AOC1, NQO1, UFM1, OS02G0688500, OTUD6B, USP3, MTA2, CYP51A1, SDVSRNA2GP1, BBX, ASP3-1, IRAK4, DDAH1, CUL2, ADH1B, GTF2E2, PKD2, PDF, RNF2, PALLD, TUBA3C, PSMC3, ECI2,
PERP, GATA6, KLF10, ADSL, CRKL, PAX1, OS11G0549655, LP_2658, FOSB, JCAD, MBOAT7, EPHA2, OS06G0269200, RFT1, H2AX, EBF3, CDK6, FUCA2, RRAGA, GRIK1, SPHK1, CTSD, PLCXD2, CWP2, IKZF1,
CH25H, PWWP2B, GRK3, ERCC1_PREDICTED, NPNT, CPVL, MRPL39, SLC6A17, EG667683, XPOT, 4930437M23RIK, MMP23B, RHOT2, L3MBTL3, CG33144, UQCRB, VPS51, CG10912, CG3292, RCOR3, SPTLC1, SIL1, UBXN7, GBP1, GNG13,
ERAP1, NPFFR2, THYA, COMT, SLL0703, DAG1, MARVELD2, B4GALT2, NCOR2, KMO, CACNA1F, STAC2, A930037O16RIK, TAF8, 3110057O12RIK, SSTR2, PSG11, SLC10A2, STXBP4, TUBB, STX18, HNRNPAB, DPP3, OS01G0343300, COL9A1,
QARS, ZFP521, IFT81, AI585793, AU022167, DERL1, GC, FABB, SLC17A6, C030011G24RIK, ZDHHC20, RPLP0, PTPMT1, HNRNPL, RPL35A, HECTD1, ZFP322A, 1700031F05RIK, ALOX5AP, LOC100043293, ADA, ARSG, GCOM1, TGIF1, ERF,
MYH14, TPM1, NUDT16L2P, RAD51D, HAPLN3, INSR, AN0151.2, 4930544L04RIK, COL4A5, RHOG, CSF1, SRC, LRP2, SELENOP, REGUCALCIN, CPT1C, RNASE3, EFNA2, DMGDH, OR10J5, GOLGA1, ARMC9, EIF2B5, SNAPIN, SPRR2A,
ADIPOR1, ADAM1B, CIBAR2, 4930425P05RIK, OLFR118, PCDH19, KIRREL3, SIMC1, RNF220, PPIA, TRMT61A, USP25, PANK2, EBNA1BP2, PDGFRB, CYP6D2, SP100, ADAMTS10, CHEK2, BNC1, BC031353, SERPINE1, CG10962, ARHGEF18_PREDICTED, KDM5D,
RGD1562348_PREDICTED, CSMD2, ARHGDIA, SIGLEC8, A930018P22RIK, CCNB1IP1, PCDHB11, DGKG, LTBP2, SINVGP3, 1110006G14RIK, SNX6, 1810046K07RIK, 4921513D11RIK, SLFN5, RNF214, LOC100043307, AURKA, CYP2B21, OS12G0255200, RELA, PPP2R2A, 6430548M08RIK, PSMD7, CHST11,
MS4A7, ATL1, 4933425O20RIK, ZFP712, CD82, LONRF2, GJA3, TRIB2, NFKB1, BHLHE22, DKFZP564C152, SLC25A15, ZMAT5, FEZ2, OS06G0234200, ZNF576, VPS36, HAL, 1110008P14RIK, STIM2, ZIM1, KIF11, XCL1, UBOX5, AP1B1,
OS11G0568700, PSMB10, 1700015E13RIK, EIF3K, MMP8, APP, ZWINT, PEAR1, TMEM208, LCORL, SNN, 2700046G09RIK, CTDP1, APOC1, MSH2, RPL37P3, KIFC3, OLFR1270, MUC20, 2310008H09RIK, RPL4, HMGA2, FLVCR1, SCN1A, RAB10,
TENM2, CAPNS2, 0610007N19RIK, IGH, MRGPRX3, NFIB, C17orf75, NDUFAF5, GNG8, HSF2BP, ZRANB1, RACK1, CBR1, PNPLA8, OS04G0533500, RNF141, PMPCB, IPO9, LP_2939, UBR3, C230081A13RIK, ACIN1, 8430428J23RIK, GOLGA7B, AKR1A1,
PPM1J, TRPC4AP, ASXL1, METTL22, ZHX2, CD1D1, MRPL30, NSMCE4A, RAC1, ASZ1, OR11A1, NUDC, PRL7A1, LEPROTL1, NOL3, PLAG1, 5031408O05RIK, BSDC1, SLC13A2, LCN2, OS06G0703400, LP_3090, PABIR1, TSLIG3A, HNRNPA0,
WIPF2, TNP1, XPR1, DPP10, RBBP5, AU022554, GBE1, NEXN, MGMT, MRPS6, TCEA2, MTHFD2L, ANK2, ZNF581, 4833439L19RIK, CSRP2, ERCC6, POP8, IFI205, RAB24, LOC400027, HLA-G, PLEK2, APPY, 4930486A15RIK,
AGR2, RAB40B, S1PR1, OS05G0571000, CKAP2L, LP_2263, NID1, SIAH1, TRIM25, FOXRED2, 4930415O11RIK, REG3A, DIXDC1, OR8D1, FBXO36, MPP7, SLR1668, OS01G0970400, RMDN1, CYP4F13, MEGF11, PRIMA1, PATZ1, OS09G0127800, VMN1R-PS8,
D730003I15RIK, NET1, RBM5, GZMH, CRMP1, HINFP, CHLSN, HAO3, DTNA, HEATR5B, ARSA, NUDT10, LY6G5B, NUDT19, ITGAE, LP_0889, TPTE, RSPO3, OS09G0510500, CACNA1H, LRRC15, TGS1, 4930563F08RIK, OS01G0531000, CCDC66,
OLFR381, KDELR3, MRPL4, BCOR, GFAP, NFAT5, IVD, PPP2CB, GNAO1, RECQ, TNRC6B, D630039A03RIK, OLFR1145, OS02G0718900, CCNJ, 1700065O20RIK, 1200011I18RIK, CUL4A, SELENOH, DGCR6L, FKPB, CTSJ, SKINT4, FUCA1, FMNL1,
HAND2-AS1, ATP6V1B1, RPL18A, MEIS3P1, CTNS, NFIC, LOC100506115, GPR88, TGFB2, OS01G0908800, UBE2S, NFKBIL1, PCDH17, LIN52, OSBPL1A, ILVG, TNFAIP2, RBPMS, LSM3, OS04G0625600, THDF, VASN, ZFP512, DDX59, EMILIN3,
LDB3, LHFPL3-AS2, PHGDH, EME1, MGAT4C, TTC12, OS02G0480900, COMMD4, PRAMEL6, RRM2B, ORC3, SIGLEC1, PSENEN, BRPF1, IFI44L, RIOK1, TSTD2, CBLN3, CD46, BC056183, PXDN, IL22RA2, 3100002H20RIK, MODC, ANKRD33B,
IL17RC, CSNK2A1, SRP14, TJP1, DMBT1, DLL3, HDDC2, SCN3B, KIF21A, SLC2A4RG, HTATIP2, CXCL10, GNAQ, ITGA11, FAM107B, CRIP3, MAPRE3, AU015228, GINS2, BAG1, TNKS2, MYLK, AP1M2, AN6305.2, IQUB,
RGD1561795, STEAP3, DHODH, HSD17B8, APVGP1, NIPA1, BSG, ITGA8, CHMP5, SUDS3, PIKFYVE, MSANTD3, PITPNA, MRPS35, FIP1L1, BICD1, DSG1, LY6H, UBA7, TM4SF5, 2410012H22RIK, LAPTM4A, IGHV7-3, NDOR1, RANBP10,
EHMT1, NSMCE3, CHRM4, KRT2, DENND4B, ARHGEF11, CPSF2, PRKCD, MED21, ISL1, ADCK5, DNAL4, CG17349, ATP5ME, 1700019O17RIK, TRAFD1, 6330549D23RIK, LASP1, 0610040B09RIK, RS1, RGD1307461, OLFR815, PTGER3, EXOC3, ZP3,
NELFCD, LIAS, PDLIM1, BOP1, MRGPRA2, PRUNE1, ECE1, AA408650, LOC552912, VAV1, TSPAN18, TYW5, POLE, ROPN1, TAF1, SPINK1, UNC5A, HERC1, PSMD6, TRIM54, TXNL4B, GALNT10, CAMK2D, 2700003A03RIK, ACTA1,
DDC, LCK, 2310068J16RIK, PF4, GATA4, TMUB1, CUL9, CORP, LOC153222, NPHS2, MCMDC2, RB1, 5830406J20RIK, SLC23A3, KLHL36, ANKRD1, SLK, AGT, CTNNA1, RBM17, ATP1B4, SEC23B, VAPA, ATP13A2, ZNF219,
ATET, REPLICASE, SIN3A, LCE4A, PGRMC2, SLL0395, CYRIA, PNCK, KNG1, 2610019F03RIK, FBXL12, KRT8, TROAP, IPO11, RP11-298P3.3, HIST2H2AA2, C1GALT1, BC010981, OS04G0244400, OS01G0899700, POLR1G, SIPA1, RNASEH2A, GNAS, OS09G0112100,
VTA1, TAS1R3, EGLN2, NOP56, CNOT1, SLC17A2, PHOSPHO1, RNASET2B, CG11980, CG8414, PLSCR3, PKD1L1-AS1, A730032A03RIK, PNP, YKT6, 4930459L07RIK, ABI3BP, SF3A1, ERC1, SSPN, TERA, CRYGF, SPON1, ROCK2, UBE2L6,
SLC30A10, FANCF, C030013D06RIK, OS06G0634300, PDE3B, RTKN2, PIEZO1, E130106K03RIK, CAPN12, KIFC2, EEF2, IL2RA, 1500035N22RIK, TSPAN9, GLT8D1, NXF2, ST6GALNAC4, SMURF2, AMD1, RAP2A, OS01G0927900, KCNMB2, TIPARP, CALCOCO1, ZFP961,
ACOXL, A930033H14RIK, MTX1, ZNF433, DYNLL1, ZFHX4, SLC35F6, KLHL14, STY2996, MEIS2, OR10A5, ARL8A, NDST2, RPL18, POLR1C, POLR2J2, GALNT14, MUC19, HNF4A, RPL3L, BATF, ADAM20, PRO0471, PTGER2, NAGA,
RSBN1, 4933432B09RIK, VPS13C, SEM1, CDH5, RSPH4A, RMND1, PSG29, CLEC7A, RACGAP1, ACO2, GABRA4, CEP135, ATOSA, OS03G0601100, EGF, METAP1D, STY3677, TNPO1, PEF1, MFSD11, IL1B, CEACAM6, SLPI, DMTF1,
FAAH, DCAF17, SDCBP, PLXNA4, NDUFS4, RGD1561916, TAFA5, CDC42EP2, SFI1, ERCC4, CDC42BPA, RGMB, STY2159, OSMR, RND2, RIPK3, MRPL18, HERPUD2, CIB1, 2700057C20RIK, PARD3, LAMP3, ERLIN1, HBB-B2, COL1A1,
SIRAL1, SERPINH1, METTL2B, LIG1, EPB4.9, INPP1, LOC500282, C9orf78, GSPT1, NFATC3, A230055J12RIK, ZFP59, RGD1309020, OLFR75-PS1, XBP1, RGD1565218_PREDICTED, ZFP185, GDI1, TFRC, FEM1B, OS07G0605200, ZBTB42, GALR3, ZSWIM8, CLCNKA,
WNT11, 9630025H16RIK, POLR2G, EIF3A, MAP6D1, ST6GALNAC1, 2610044O15RIK, ARHGEF16, ZNF37BP, PRB1, 1810073G14RIK, RSPRY1, TSPYL4, TPD52L2, IDS, RPL7A, DANCR, TRPS1, DCAF7, GLB1L, HNRNPR, AGPAT3, LOC199800, CCT4, TRIM9,
TRABD, NAA20, ACOX1, SRGAP3, IPO8, NOC3L, CNTFR, C2CD4B, RPH3AL, OS07G0686300, LIFR, UMOD, SCHIP1, SDHC, OS01G0929100, TMEM18, KCNA6, LP_0541, STY3404, OLFR33, PGPEP1, SYNGR1, KIAA1958, LINGO1, SF1,
ORC2, NMNAT3, LOC153684, NCAM1, PRL2C2, EPB4.1L3, CREBBP, WDR82, GLYAT, OS12G0194800, 4930579G18RIK, SUG, GLG1, RPL37A, ENTPD1, NGDN, SLC66A3, GON4L, OS01G0838800, ZC3HAV1, TMEM108, ZNF23, OS08G0382400, PURB, LNPEP,
DNAJC8, IL16, OS05G0586400, HNF4G, SCN1B, GFI1, AA409016, CAV1, PACS1, AFAP1, RPL35, PLK1, SLC12A2, PPIE, KRT4, KDM6A, SCN2B, WFDC21P, IGH-V7183, HMG20B_PREDICTED, SLC25A22, PRR5, IL3RA, USP6NL_PREDICTED, ZZEF1,
CNTN5, 1700065J18RIK, CLEC10A, EIF3I, SLL0827, MXD4, SPATA7, NDC80, RHBDD1, ASRGL1, MOSPD3, CRIP2, SUSD6, STX1B, OS06G0698748, WNT4, TAS2R136, FGF7, MYOZ2, VAMP7, 5730427N09RIK, H1-10, ST13, ZCCHC24, GOLGA2,
SLC25A38, LTBP1, JAGN1, 4930474G06RIK, YFCT, BLZF1, NR4A3, PPARG, DYNLT2, OS08G0395500, OS07G0643700, EMC10, KCNA3, RNASEH2C, YEGR, OLFR123, YNJF, TRIM16L, BRI3BP, 2810008M24RIK, RNF31, HTR1F, ELAVL2, REL, SRSF8,
LP_3097, ABCA4, BAP1, CCDC6, 4930500E03RIK, ACCS, OYMVGP1, TAS2R1, SCARF1, OLFR1475, PTPN2, GRM7, KLK15, PPK, SH3GL3, SH2D4B, EEF1A1, AADAT, SLC25A5, SLC4A5, SQOR, NT5C3B, MAPK8, TIE1, WRNIP1,
LP_1439, OASL, AW011956, PPP2R2B, CNR1, 2310034C09RIK, FANCA, MANEA, LYPD8, CDK5RAP1, JAK2, CG9140, DDN, KRT73, DLK1, EWSAT1, LP_2405, SLC25A37, STK39, MPST, GUCY1A2, LP_2333, 0610012D14RIK, CMTM4, COLGALT1,
MCM7, ROF, RFX4, VCX, NUB1, DFP, DZIP3, NUDCD1, STK32C, NAPB, GM7120, VEGFA, OS08G0504600, NREP, RHD, PFDN5, RUNX1, GM6150, ZFP3, SNRPF, OS01G0918100, ACVR1, NR1H2, MCU, SETD5,
PIAS2, CPNE6, ZFP650, 2310050C09RIK, 1700048M11RIK, HLA-DPB2, OS03G0368900, 2900010M23RIK, ETF1, KRT14, KPTN, ECH1, SIPA1L1, CREBZF, OS01G0269000, EMCN, ARNT2, ACOX3, SLC30A5, OLFR148, SLC5A3, SLBP, 2810410L24RIK, PPIL6, UOX,
AHCYL2, ABCA3, ZFP410, HTN1, PTGS2, AEBP2, EBP, CD24, DAB1, NIBAN2, SLC39A1, VPS26C, OLFR1447, ZNF790-AS1, CAPN7, GALNT13, GPBP1, TRPM6, JAZF1, SCRIB, ACTRT2, CTNND2, SCGB3A2, ESRRG, COLCA1,
MTMR14, OS07G0485000, SELENOF, SYN2, OS07G0123350, FOLH1, EFL1, IRF3, SACK1B, LOC645895, TNRC6A, IQCH, HIF1A, PHB2, RNF151, NYNRIN, SPACA1, AKAP9, LGALS14, NEUROG2, PLD4, ERN2, ZFP64, PEX6, OS12G0564100,
RMF, OBP99B, HSC70-5, CG6568, 1700001J03RIK, MRPL51, MAP3K7, SLC35A1, MAP1A, FGF6, TBK1, SERPINB8, SNTB2, ATXN1L, QSOX2, SEC61A2, TBC1D15, OS02G0128800, OXA1L, GLUD1, TMEM248, ASMT, OLFR1337, MMP9, HMGB2,
ZFP658, ASB9, GPBP1L1, TRIP13, BBOX1, BLOC1S6, JUN, NEK6, C87499, FLT3, ASB5, ZFP830, GSDME, HSPB2, PDXDC1, GYG1, IGHMBP2, OS01G0880200, DRAM2, EPHA4, DOCK1, OS01G0742350, BECN1, AI413782, B930025P03RIK,
TRIM14, CREB3L2, 1700029F12RIK, LANCL2, CASKIN2, DPY19L3, TPD52, WBP4, NT5M, RHOBTB3, DDX21, ZDHHC6, MARK3, OS11G0181100, ZBTB9, CENPV, STRADA, VMN1R193, PPM1G, CDIPT, SV2A, FGFBP1, TSPAN2, SLC41A2, RPN2,
OS02G0467200, V1RE6, TSHZ2, LIMD2, MYCL, H3-3A, YECT, ART1, CYP4B1, RAB26, MAT1A, FBXO21, GTF2A1, MRPS18B, GLDC, VPS37D, ZFPL1, TRPV2, KLF3, F10, PPP1R12C, HCAR1, SHC1, H2-Q7, PCSVGP2,
RIMS2, BRF1, KCNIP2, ARHGEF9, 2310014F06RIK, CRADD, PHF14, CYP27B1, 1700022N22RIK, UQCC2, CHRNA10, GINS1, PPAT, GM5885, CILK1, MPHOSPH9, SERPINA1D, DDHD2, IAH1, D11ERTD712E, RPL21, SYVN1, OS12G0533700, MARCHF10, ATP20,
LRRC75B, ABCD1, IL6ST, TAF5, PTCD2, PRLR, OS03G0611700, HECTD2, POLYMERASE, PLK4, RBM44, 4930500F04RIK, GPM6B, FANCL, DENND4C, JAG1, CDK7, CCDC33, PRODH, MAGEC1, OS03G0135100, LDAH, CDC42BPB, KLHL11, PATJ,
RGS9, SWSAP1, FBLN1, TUBGCP3, CRYM, GM19886, AGK, ECM1, CEP112, LCE1A2, PEX14, NFE2, SLC44A1, REV3L, C1QTNF6, IGBP1, TMEM223, SLC4A7, RPS11, ACRV1, OS12G0596800, CCDST, SRSF4, PKMYT1, PCYT1B,
H19, RSHL2A, FBP2, AVPI1, CG6180, DHX32, GM11583, RAB29, FN1, AI194270, RBM10, FOXG1, SPANXN3, OS02G0273100, TWSG1, 4933415B22RIK, DRD2, LTF, TCF7, EN1, EEVGP2, SNO1, ADCY3, NSMF, GM967,
2310033P09RIK, LOC100093631, POLYPROTEIN GENE, OS01G0978400, PCDH12, FABP4, ZNF785, ANXA3, PCK1, SCAMP3, H2AJ, PRAMEF10, PITPNB, RAD23B, C030005H24RIK, LINGO3, ATF2, GJC1, OS03G0392400, PDPR, MAP2K2, OS03G0339900, UGT3A2, PHF5A, 1700034J04RIK,
OS01G0209200, OR4C46, IER3, OS11G0635000, FOXJ3, ATP6V1E1, DLGAP5, SNURF, TSSK3, MAGEA4, RASGRF1, LPL, PSMA2, GPR174, 5830434P21RIK, UBE2N, MCL1, LP_0082, ARHGEF28, NRG1, LRSAM1, DHX30, STY3670, TOGARAM1, ELAC1,
YDIB, LINC00158, PRSS2, PANX3, MAML1, KIF1B, FIRRM, PFPL, HUWE1, DPIA, 4921534E14RIK, FEM1A, NALF2, 2900037B21RIK, KDSR, RHOD_PREDICTED, SPNB3, RPS12, ZFP275, MNAT1, FKBP14, TSFM, DYNC2LI1, SLIT2, APOOL,
TMOD1, V1RG7, PRKD3, PTPN14, GDAP2, SATB2, CALD1, DHX9, AN7182.2, MORF4L1, USP8, IRF2BP1, LRRTM3, JUP, WBP2, ADNP2, SPDYA, PDE6B, SEC14L1, JMJD4, CHCHD4, NRDC, GLIS2, ACADSB, PRKCA,
RHOA, HNRPA3, OS08G0143400, NPAS3, GIT2, OXCT1, ATP6V0D1, RAB6B, APPL1, TNFRSF10B, DCAKD, SH3GL2, RFC2, FLNB, DAGLA, BUD31, NR2F6, H2BL1P, 4931403E22RIK, MOV2SM2GP1, IFIH1, GSR, AN7581.2, ITGA2, COX19,
LOC384106, NID2, SLC5A7, ANAPC2, SYT4, CREM, INFB, PIANP, OLFR992, GAPDH, CBX6, STY4199, IL33R, ATAD3A, DHX37, EGLN1, RGD1309995, INHA, AN7436.2, DCTN2, RPF1, WNT1, NUDT8, TMEM70, MOAP1,
NCAPD3, AU017263, ELOVL7, PPP1CC, NOS1AP, 4931403M11RIK, OS03G0734000, MRPS15, TCF25, GTSE1, LANCL1, SURF2, GABRA1, SLC12A8, MOGAT2, PQBP1, CG30459, AU022054, 4833408C14RIK, CLHC1, CRAT, PAPLN, OS01G0709500, FOXD3, NCOA2,
GPSM1, PARG, PLA2G12B, STARD8, RSBN1L, DLX5, CG7342, WIPI1, NCKIPSD, CMKLR1, 5430432M24RIK, DYSF, CYTH3, TBPL1, 4930432B10RIK, AN2686.2, CSSVGP1, RGL2, AN4406.2, RANBP9, HAUS2, ABLIM1, KLHL41, PDIK1L, YPEL5,
TOMM20, TBR1, GMIP, TNNT3, ST8SIA3, TNC, GUCY2C, PGGT1B, IRS4, DECR1, 2610207I05RIK, MIF2, GPC4, UQCRQ, METTL6, ENPP2, LOC399753, NME3, OLA1, TRIM61, GABARAPL2, KANK2, KCTD5, 1300017J02RIK, RCAN1,
TRMT5, ABCB6, BLNK, FGF9, ZIC3, CCL22, IFIT2, LCMT2, B230337E12RIK, PGAP4, CAD, YPEL1, GNA15, LGR4, RWDD1, ACAD10, 4933414I15RIK, NF1, ACOT4, RTF1, RGD1311634_PREDICTED, ATF6, RABAC1, TM7SF3, 4732457N14,
FAM168A, LY6G6C, ANKRD44, FTH-PS3, IRS2, CHUK, OLFR628, CBLN1, D8ERTD769E, DNAJC21, BVDVG2GP1, PARL, HSP90AA1, OMA1, SLC2A5, SIRPB1, D830044D21RIK, PSMA4, CEP72, AXIN2, SPOUT1, C6orf120, DNAJA2, RGD1309314_PREDICTED, KPNA2,
PAXBP1, NEUROD1, RRAD, PHNO, IMPA1, HCCS, 2210016L21RIK, GABRQ, RTEL1, SLC25A4, EMC2, IMMT, DSPP, SPEER8-PS1, MRGPRA1, EML2, PXMP2, HYDIN, POPDC1-AS1, SETD1B, POLR2E, LP_0248, CCDC174, SLC22A3, RPL23A,
GJB5, PLP1, A230009B12RIK, OS02G0760700, OS08G0404400, OS06G0258000, SPTLC3, DEFB108A, PARN, B230120H23RIK, LIMA1, NLRP1, HSD3B2, ZPR1, D030011O10RIK, OLFR1404, LOC727973, TGFB3, ZNF467, PARP6, IXR1, NINJ1, NKX6-1, SMARCB1, ADAM10,
USP28, 4933427D14RIK, CFAP36, CXADR, GLIPR1, GSTM6, FASLG, 2310021P13RIK, CXCL13, AKTIP, PRKAG2, TMEM106A, IL10RB, CRNN, PSMB4, LMRA, D11ERTD717E, TMED10, EID1, MST1R, SOX6, HBB-Y, A730035I17RIK, SIRAL2, CDC73,
PLRG1, CRTC1, 4930449I24RIK, SKIC2, AROD1, GGN, HERC5, 4931428F04RIK, LOC439949, CD99, YIF1B, ADIG, MUC1, CRTC3, GPR20, POLR3G, SH2B2, TIMP2, PRR12, CACNA2D4, TNFSF13, HOXC4, OS03G0347500, PREPL, MAPK7,
YAAX, YFR045W, HHATL, PAFAH1B1, UBAP2L, THUMPD1, PRELP, PRR34, EFNA4, MICAL1, LP_1234, ATP6V1C1, CISD3, RPL17, ENPP7, CLK4, HMGB3P1, SNX18, HNRNPUL2-BSCL2, GZMK, AMPD2, U2AF1, SNRPE, ZNRF3, OTOF,
YPHG, 4933411K20RIK, CACNA1D, COPS7A, YIPF3, PP2C1, PCDH18, CYTH2, FOXI1, MCPT8, EHMT2, PTMS, RIMKLB, SIGLEC5, PSMG1, TGM2, ZNF668, OS06G0354700, PYM1, LRRC27, H2BC4, KRT75, PRO, MTF2, OS05G0491400,
SCARA5, FLJ12120, MYH1, GPC3, DHRS3, OSTM1, IP6K1, EGFL7, HSDL1, NOP58, SLC30A4, CCP110, CLIC1, SS18, MRPS16, RPL27, LONP1, OS02G0184500, PAQR8, CYP39A1, SPTA1, BNIP2, UMPS, LOC681708, PMM2,
CASP8, ZPBP, TMEM82, COL5A1, EOLA2, PIGY, EEF1G, LONRF3, SS18L2, AIFM3, APOH, SAP30BP, ANXA2, OS05G0232200, IL19, DSCAM, LOC730272, TXNDC11, MUG1, ELF3, PRKCB, MAL, OAS1E, RPL39, PRKCH,
STAM2, E330017L17RIK, SSH1, NMI, COXFA4, TRPC7, MSH5, HAVGP2, DNAH11, NDUFA11, GPER1, LP_3575, YABF, C730036D15RIK, RASL12, VAT1, ATF5, EED, LRRC2, WDR17, MYCBP2, PLAAT4, FNTB, RPUSD1, SDC2,
IL6R, ATP5F1C, TARDBP, NCAPH2, KTN1, MLH1, ACSM3, SLC22A1, RAB30, FAM120B, ALMS1, LAP3, LAIR1, HSPA6, C1QB, CDKN3, CRX, CCNT2, ATP6V1D, KIF21B, POFUT3, TBC1D4, STX7, SMC4, TEC,
KRT15, NABP2, DCDC2, MDM32, FBXO25, B3GNT1, TPRG1L, CLCN4-2, 1600010F14RIK, 9930105H17RIK, TMEM186, D130040H23RIK, YFVGP1, LP_2871, RAB27A, GABPB1, RIPK2, PSEN2, C1R, OS12G0226700, LOC647323, SIAE, EPB41L3, SRSF3, 1500011H22RIK,
OLFR1499, OTULIN, OS02G0820300, MFAP2, SEMA5B, 1110019B24RIK, MGP, SHC2, 4921522P10RIK, YCGL, RBM4, CCT3, ABHD5, WASF3, TOP6BL, A830039N20RIK, GFRA1, TMEM242, SSBP2, DAPP1, UNK, RPP21, SNAP25, LP_3006, ZNF106,
STK26, TSPAN8, 1810034E14RIK, CYP2B3, LOC145757, NISCH, C130075A20RIK, BEST3, CSGE, DGKB, PFDN1, CG8613, ARB2A, MSLNL, BBS5, RETNLB, BCDIN3D, OS05G0594500, KRT71, OS01G0198200, STAT2, CNPY2, SERPINB9, LRRC43, MARK1,
UBN2, EPHA6, PIP5KL1, POLG2, NLRP12, CG30487, TAF9, CDC14B, PPOX, RNF182, DHX8, ZFP37, KCNH2, ASCC3, BRINP1, MRPL34, QPCTL, NCALD, C3orf36, N4BP1, PTPN1, HOXA9, TUT4, CREB3, SPTLC2,
ATAD3B, THRAP3, CG8065, TRIM39, FYCO1, CHGB, PNN, AKR1B8, PATL2, NUP155, INPP5E, ZBTB20, SLC9A3-OT1, TRANK1, RFABP, KIR2DL3, KCNJ8, SPC24, BAYMVS1GP1, CG15067, PRPH, AMACR, AKP3, OS06G0246000, ZWF1,
PRRC2A, LP_1603, ODC1, ADAMTS12, ZFP516, TRAM1, UBA5, SUPT6H, SGK1, AU016765, WWP1, LP_3130, MSRB3, OS08G0338200, BRVSRNA1GP1, SNW1, CG8184, TOR4A, APOBEC1, NDN, STAG2, OS04G0531300, VCY, NIN, MRPL19,
MYT2, ZBED3, ALOXE3, PRMT6, DUSP22, H2-Q8, GABRG2, BICC1, ACBD4, DCTN5, SEC63, PUM2, NR1D2, SYTL3, 4930408O17RIK, ABCB10, GEMIN8, JRK, CEP95, SYT7, TBL1XR1, CYSB, TMEM130, ADCY2, 4930591A17RIK,
4930570G19RIK, GTF3C2, PLEKHM1, MRT, XRCC2, DOCK3, TNFSF11, C030014M07RIK, CEP97, TUBA3D, DERA, IDH3A, RPS15A, TRIM29, SEMA5A, KRT32, INTS4, PAPPA, EPB41L4B, BPNT1, S100A3, LP_1648, YGBM, AP1S2, NEDD4,
CHST9, 2810002I04RIK, AKT1S1, SGCB, APOBR, SEC61G, HXT12, AIDB, OS09G0506900, H2-M2, ANTXR2, PEX2, DYNC2H1, VCX3A, MOCS3, ARMCX4, MPV17, GSC2, TINAG, PISD, TIMM50, HDHD3, CG6138, ST3GAL1, GOLGA8B,
S100A8, IRGC, PAU21, AVEN, PRORP, IRAK1, 9030624G23RIK, 2010301N04RIK, AN7268.2, IFT80, KDM4A, UPS1, TREX1, DEFCR5, ZNF597, SON, SYT5, SYNRG, CAMK1, BMP7

Study: GSE12459
